# Core Machinery Prmt5 B-Cells GSE60188 1

Organism: Mus musculus
Source: Enrichr library RNAseq Automatic GEO Signatures Mouse
Set type: genes differentially expressed between conditions of a GEO RNA-seq study

Up-regulated or higher (250):
2900026A02Rik, Ablim1, Acss1, Actr3b, Aff3, Ahcy, AI314180, Aldh18a1, Anapc5, Anp32e, Apobec3, Arl5c, Armcx4, Arvcf, Asns, Atp1b1, Bag2, Baz1b, Bcat1, Bcl11a, Bcl2l1, Bhlha15, Brca2, Bst1, Bub1b,
Bzw2, C1qbp, Cad, Camk2d, Camkv, Cars1, Cbx5, Ccna2, Cd19, Cd24a, Cd79a, Cdca7, Cecr2, Celf1, Celsr2, Chchd10, Chd1, Chst3, Ckap5, Clgn, Coq2, Cplx2, Crhbp, Ctcf, Cth,
Cux1, Cxcr5, Cyfip2, Dck, Ddx17, Dkc1, Dnah8, Dnhd1, Dpp4, Dut, E2f1, Ebf1, Eef1a1, Eif2s2, Eif3b, Elovl6, Eno1, Eno1b, Ep400, Epb41l4b, Eprs1, Ets1, Fam53b, Fbxl12, Fkbp4,
Foxp1, Gars1, Gbp2, Gbp3, Gbp7, Gid4, Gldc, Gm15280, Gm15387, Gm15500, Gpat3, Gpd1l, Gpt2, Gvin1, Gvin2, H2ax, Hmgb1, Hmgb2, Hmgcll1, Hmgn5, Hnrnpab, Hnrnpu, Hsp90ab1, Huwe1, Iars1,
Ide, Ifrd2, Ighm, Igkc, Igkv19-93, Igll1, Il2ra, Ipmk, Irf4, Jchain, Kank1, Kcnq5, Kmt2c, Ldha, Lmnb1, Lmo7, Lmtk2, Lyar, Mcm7, Mdn1, Mki67, Msi2, mt-Cytb, Mthfd1, Mthfd1l,
Mtor, Mycbp2, Myh10, Myl10, Mzb1, N4bp2, Ncapd2, Myc, Nolc1, Nop56, Nop58, Npm1, Cnp, Nsd2, Nucleolin, Nup160, Nup210, Nxpe3, Odc1, Pa2g4, Pabpc1, Padi2, Pax5, Paxip1, Pck2,
Pde8a, Pdk1, Pdrg1, Pds5a, Pgk1, Phf10, Phgdh, Pik3cd, Plac8, Pofut1, Pole, Pomt1, Pou2af1, Ppat, Ppia, Ppt1, Prim1, Prmt5, Prps2, Psat1, Psph, Ptma, Pus7, Pycr1, Rack1,
Raly, Ran, Rapgefl1, Rasgrp1, Rcc2, Rfc5, RP24-560O24.2, Rpl13a, Rpl14, Rpl21, Rpl23a, Rpl3, Rpl4, Rpl6, Rpl9, Rplp0, Rps19, Rps20, Rps3a1, Rps4x, Rps6, Rps8, Rpsa, Rras2, Rrm2,
Sae1, Sapcd1, Scd1, Septin6, Serinc5, Set, Shmt2, Siglecg, Slbp, Rfc1, Slc1a5, Slc38a1, Slc38a2, Slc7a1, Slc7a5, Smc2, Smc3, Snn, Socs2, Spcs2, Spib, Stc2, Stmn1, Strbp, Susd1,
Taf15, Tapt1, Tbc1d10c, Tbc1d16, Tmpo, Tnks2, Top2a, Tpx2, Traf3ip3, Tspan13, Tspoap1, Ttll11, Tuba1b, Tubb3, Uhrf1, Vegfa, Vpreb1a, Vpreb1b, Vpreb3, Wdfy4, Xpot, Xrcc6, Yars1, Zbed4, Zranb2

Down-regulated or lower (250):
Anpep, Ctsz, Tpp1, Adam8, Ltbp2, Soat1, Pglyrp1, Mmp19, Pdgfrb, Ifitm3, Tnc, Lamp1, Igfbp3, Ly6a2, Itga2b, Wfdc17, Ctsd, Cnn2, C3ar1, Cfp, S100a9, Sparc, Vat1, Myo1f, Tuba1a,
Zyx, Col4a2, Lgals1, Col6a3, Timp2, Slfn2, Lpl, Itga5, Apobr, Cebpa, Ncf1, Alas1, Cd68, Cotl1, Rrbp1, Il1rn, Laptm5, G6pdx, Lox, Treml6, Cd9, Col5a2, C1qa, F13a1, Atp6v0a1,
Vsir, Sort1, Ncf2, Hk3, Ctss, Elane, Ctsh, Sirpa, Tnfrsf1a, Clec7a, C3, Mmp9, Prss34, Bgn, C1qb, Gsn, Litaf, Mmp12, Fgr, Dab2, Col3a1, Niban2, Tsc22d1, Xdh, Mpo,
Cd63, Serpinb1a, Ctsg, Anxa4, Cd52, Lgals3bp, Mxd1, Ctnnd1, Arg1, Lipa, S100a8, Fosl2, Mpeg1, S100a6, Cyth4, Hmox1, Itm2c, Plek, Cdkn1a, Tgfbi, Sorl1, Serpinh1, Retnlg, Col5a1, Lilrb4a,
Emilin1, Ctsa, Slc2a3, Aebp1, Col1a2, Thbs1, Tnfaip2, Col1a1, Atp6v0c, Adam15, Pygl, Dstn, Lcp1, Nfam1, Prg2, Lasp1, Ecm1, Hspg2, Ifitm6, Trf, Mmp13, Camp, Sell, Cd33, Idh1,
Anxa2, Vcan, Psap, Igf1, Ski, Lamp2, Fcgr3, Emilin2, Tmsb4x, Cybb, Prtn3, Itgb3, Fth1, F10, Lyst, Cd93, Atp11a, Mfge8, Lgals3, Nfe2, Csf3r, Hexa, Ftl1, Hp, Clu,
Saa3, Atp6v0d2, Sgpl1, Pgd, Emb, Itgb2, Furin, Lgmn, Pla2g7, Ptpn6, Ctsl, Capn2, Lilrb4b, Maged1, Spp1, Vim, Atp8b4, Ngp, Alox5ap, Vwf, Ppbp, Stab1, Sh3pxd2b, Rhob, Il4ra,
Actg1, Itgb2l, Anxa1, Itm2b, Tyrobp, Tnfrsf1b, Pf4, Gpnmb, Timp3, Ltf, Anxa5, Col12a1, Fcer1g, Wfdc21, Msrb1, Plin2, Mrc1, Gpc1, Ctsc, Mmp8, Rab44, Stom, Tln1, Prkcd, Anxa3,
Adgre1, Msr1, Flna, Grn, Itgam, Tcn2, Fxyd5, Mtus1, Lrp1, Abca1, Creg1, Actn1, Pld3, Col4a1, Capg, Btg1, Fn1, Grina, Gda, Nrp2, Sdc3, Mmp14, Ly6c2, Pirb, Dmxl2,
S100a11, Igfbp4, Lcn2, Col6a1, Fes, Ctsb, Ccl9, Man2b1, Ifitm2, Col6a2, Cd177, Gsr, Chil3, Lyz2, Lhfpl2, Sat1, App, Myof, Chi3l1, Cd300lf, 6430548M08Rik, Ccl6, B4galt6, Trpm2, Cxcr2

Study: GSE60188
